# GSE143944 1 V 3 RIBOCICLIB HUMAN

Organism: Homo sapiens
Source: Enrichr library RummaGEO DrugPerturbations 2025
Set type: genes differentially expressed after treatment with a drug or compound
Resource: https://rummageo.com/

Up-regulated or higher (251):
ABAT, ACY1, ADIRF, AFF3, AGR2, AHCYL2, ALKBH7, ANK3, ANKRD37, AP2A2, AP3B1, AQP3, ARL15, ARMC7, ARRB1, ATOSA, ATOSB, ATP2A3, ATP8B3, ATXN2, B4GALT1, BAG1, BAG3, BATF, BBIP1,
BBS2, BCAR3, BCAS1, BCAS3, BDKRB2, BHLHA15, BHLHE40, BLCAP, BMP8A, BTG2, C1QTNF6, CALCB, CANT1, CASTOR1, CCDC141, CCDC32, CCND1, CDK18, CDK2AP2, CES3, CHCHD10, CHPF, CISH, CITED4, CLSTN3,
CNTN3, COG5, COL8A1, COMT, COX5B, CREB3L2, CREB3L4, CTSB, DALRD3, DCD, DDIT4, DDX60L, DENND2D, DHRS2, DNAH5, DNAI7, DNHD1, DOCK5, DST, DUSP12, DUSP2, DUSP4, ECH1, ELAPOR1, ELF3,
FASTK, FDFT1, FGF10, FGF23, FOS, FOXA1, FRK, FZD2, GALNT10, GDPD5, GHDC, GNAO1, GPR85, GREB1, GRIK1, GSTT1, GTF2IRD2B, H6PD, HERPUD1, HMSD, HOGA1, HRNR, HSPA5, ID3, IGFL2,
IL2RA, INHA, INPP4B, IPPK, ITPR1, IVD, JMJD8, JUP, KANTR, KDM5B, KIAA0825, KIF13B, KLF15, KLF8, KRT7, LMBR1, LMCD1, LRP10, LRRC61, LXN, MAGED1, MAP1LC3B2, MAP2K3, MAP3K8, MARF1,
MATN2, MBD5, MCM3AP, MEF2D, MMP24OS, MMRN2, MON1B, MPV17, MSR1, MTERF2, MVP, MXD4, MYC, MYEOV, MYL12BP2, NDST1, NDUFAF3, NEK9, NGEF, NHERF1, NICOL1, NIPAL3, NPM2, NR4A1, NR4A2,
NTF4, NTSR1, NUTM2D, NWD1, OR1I1, OR5A1, OR5AU1, OVGP1, P2RX4, PADI3, PDE10A, PDZK1, PEX6, PIAS3, PIK3R3, PLPP5, PNRC1, PORCN, PPP1R3C, PROM2, PTGES, PXMP4, QPRT, RAB17, RAB25,
RASAL3, RFX5, RHOB, RHOV, RND1, RPH3AL, RRAGA, RRAS, RTL10, RTL5, SAMD12, SCARB1, SCD, SCN11A, SCNN1A, SELENBP1, SEMA3E, SERINC2, SIDT2, SLC22A4, SLC22A5, SLC2A1, SLC2A10, SLC33A2, SLC67A1,
SMKR1, SNCG, SPDEF, SPG11, SPINK4, ST6GALNAC4, STRA6, SULT4A1, SUOX, SUSD2, SUSD3, SYBU, SYNGR2, SYT14, TEX14, TFF1, TIMP1, TMC7, TMEM125, TMEM129, TMEM160, TMEM86A, TOB1, TP53INP1, TP53INP2,
TRIM46, TRIM69, TSC22D1, TSC22D2, TSC22D3, TSHR, TTC34, TTR, UBA1, UBE2H, UBR1, VMP1, VPS28, VTCN1, WBP1, WDR13, XBP1, YIF1A, YIPF3, ZBTB20, ZDHHC24, ZFC3H1, ZKSCAN1, ZNF546, ZNF552,
ZNF655

Down-regulated or lower (889):
FANCE, POLD1, H2BC17, QSOX2, CUL1, POLR1G, RAB33B, RRP7A, HELLS, KIF2C, MCM8, NSD3, HNRNPDL, VKORC1, CDC25A, AGPAT5, CNTROB, FANCI, TMPO, NUF2, CNTLN, TNFRSF12A, DDX56, PRRG4, TUBB4B,
PRC1, TMEM97, SPC24, LRP12, HMGA1, ZBTB14, FARSA, SAMD1, E2F2, MCM10, MMS22L, REXO2, GTSE1, ZWINT, CNOT6, RACGAP1, NSD2, MUSK, E2F8, BRMS1L, MED22, POU2F1, CEP55, H2AC4, FBXO5,
OSBPL3, CHAF1B, PPP1CA, ITPR3, TCP1, RBMX, XRCC3, NOLC1, SPSB4, CDV3, DNAJC9, SRSF2, DAG1, HASPIN, CEP78, TRMU, SLC1A5, ASPM, LYPD5, CD2BP2, PTBP1, CLN6, PRPF4, SENP1, ATAD3B,
HSP90AA1, H2BC13, MCM3, SMC1A, SKA3, BRD2, EEF1D, BIRC5, CENPK, MRGBP, NSMCE4A, PLK1, ZDHHC13, DNAJC2, PLCG1, GINS3, DIAPH1, RPS27, UHRF1, NCAPH2, H2BC26, TNNT1, EEF1AKMT2, HNRNPD, CNOT9,
NRM, KLHL13, RBL1, STAU1, ZGRF1, SANBR, TMX1, LRIG1, GGCT, ALKBH4, SIVA1, H2AC12, GOLIM4, DDX23, TMEM38B, FBXW7, TPPP2, ASS1, SPICE1, PFKP, HMGB2, ARHGEF11, TEDC2, PTMA, WDR76,
APAF1, ZNF180, CEP152, CHEK1, FITM1, GPHRA, SMLR1, PYDC1, FIGNL1, UQCC3, TIMM44, HLA-E, FAM161A, AARS1, DNA2, NSD1, BLM, HNRNPH1, H2AX, GLYATL1, RBM17, THUMPD1, POLA2, PRPF19, NUP62CL,
NONO, PTPDC1, PIGW, LMNB1, SH3BP1, FN3KRP, CASP2, UGT8, SMU1, PPP1R18, ASF1B, TSHZ3, CPSF7, PA2G4, CENPF, U2SURP, CHPT1, ZNF101, TMEM132E, UBL4A, U2AF2, DHX16, SKA1, USP1, KIF20B,
MASTL, HADH, AEN, HMCES, SIPA1L2, SF3B3, COLGALT1, ARID3A, MSL1, RFC4, GMNN, CCHCR1, SPTBN1, TACC1, YLPM1, FIRRM, CXCL16, STIP1, NQO2, CDCA5, MAST2, HAUS3, ZFAND2B, H1-4, MATR3,
LCORL, DDX11, RANBP1, UBE2T, CDCA4, PCK2, SLF2, ZPR1, BRD1, CACYBP, RPA3, RFWD3, COMMD4, ATAD2, SRSF3, NUP62, SPAG5, AGO2, PCLAF, NUP85, CEBPB, DHX9, TOP3A, HDGF, RBBP7,
MSH2, SEPTIN8, SIN3A, ADAM15, ELF2, KIF1C, CALR, FIP1L1, DDX39A, RBBP8, DERA, SASS6, BUB1B, MFAP1, CDC6, SCAF11, RAD18, MCM7, PSMC3IP, BAZ1B, TOMM40, BAX, DTL, PCM1, KLF11,
CHD1, ALYREF, TMEM201, CENPO, CENPH, PRAMEF18, CNOT10, XPO5, DHDDS, TUBG1, ZNF141, KTN1, WDR5, PCNA, CDC25B, RRAD, CPOX, JMJD6, ATF4, GABPB1, TNF, MIS12, HNRNPAB, EFNA3, TOPBP1,
TYMS, SLC25A15, SPC25, BARD1, TBC1D4, BRCA1, FMNL3, MAGOHB, TUBA1B, ZNF367, FANCG, OAS3, NCAPD3, LBR, NFYB, ZNF337, BTBD6, BRI3BP, CENPE, USP37, HSPA14, MRPS18B, SAE1, CTNNBL1, PBK,
GEN1, KHSRP, AP3M2, ERP29, H4C15, CBX4, TNFAIP2, RAB3IP, SAXO6, POLE, POLE2, CARHSP1, HNRNPA1, DYNC2I2, NFATC2IP, CHAC1, DBF4, POLR1E, IQGAP3, PRIM2, ZNF324B, ARHGAP11A, MMD, TOPORS, PPIH,
MAP4K2, GNB2, FOXM1, MTHFD1, MRTO4, WDR53, RAD51AP1, ANKLE2, KANSL2, NOP58, TPM2, CCNF, AATF, HAX1, RPL7A, SNX24, SLC16A1, HNRNPF, LMNB2, ZDHHC23, DUT, KIFC1, RAD51, TCERG1, TYRO3,
DOK4, H1-0, PCGF6, DAND5, PDZD4, TCF19, PGBD5, CDCA3, MYBL2, SMC6, RNF138, KNL1, ARHGAP21, CEP192, CYP2C18, AURKA, PRIM1, ILKAP, EIF4EBP1, PALB2, SLC19A1, CHD7, ALMS1, SNRPD2, STMN1,
GNL1, H2AC20, CENPI, WDR1, HMGB3, UBE2C, RBMX2, RPS7, UBR7, TEAD4, IQCC, HAUS2, TCF7L1, DHFR, IER5L, FAM133B, ARHGEF2, SECTM1, H2BC4, R3HCC1L, MLH1, PINX1, FTSJ3, CENPM, MRPS34,
NASP, SARS1, SMC5, RBM39, HTATSF1, CCNE2, PMM1, NOTCH1, STOML2, ZNF326, FANCD2, URB2, SNX5, KLF10, RPS19BP1, RAB36, LIN9, PAQR4, ESPL1, ANKRD27, NOC2L, DSCC1, MTA2, RUSC1, ZNF48,
SMCHD1, FAM24B, LSR, TEX38, POLK, RNF168, MCM6, ZNF106, CCDC50, SOWAHA, PRPF40A, H2AC6, SLC10A3, CBFB, FKBP4, FAM111B, ELOVL2, CABLES2, CENPQ, EZH2, SRSF7, KLHL15, KMT5A, PSMG3, RBM15,
KPNB1, ANLN, IMPDH1, TACC3, PLIN2, FCHSD2, CXXC1, GPT2, AKAP1, TTI1, BCAP29, BUB1B-PAK6, PPM1G, AFDN, TK1, NCBP3, AHCTF1, AJUBA, SRSF10, RBM3, HNRNPA3, MCM4, NEURL1B, HAUS1, ANP32B,
SSX2IP, UXT, TSEN34, H2AC11, ULBP1, ELOA, RRM2, BMF, DIDO1, SRSF9, CBX2, CHEK2, ZNF217, ZNF263, ERCC6L, SP4, SMAD6, PKMYT1, NXT1, GTF3C5, ESYT1, NEMP2, PNN, CPNE2, MKI67,
CLSPN, H2AC14, MELK, LRR1, MIER3, TONSL, TFAP4, HAUS8, LRRK2, HNRNPU, PLK4, FZD8, CDCA7L, DAZAP1, SREK1, H1-10, RBM14-RBM4, STIL, CRACD, ELAVL2, NPAT, H1-2, ELF4, SLC20A1, RNPS1,
DOLPP1, CASP8AP2, GINS4, RFC5, CDC7, S1PR2, DBNDD2, NEMP1, ILF3, PSRC1, TIFA, KIF22, TTF2, PIMREG, DNAJC21, BDP1, SART1, ARL13B, MRPL17, POLA1, TTLL12, EXOSC2, EXO1, ZNF317, TMED7-TICAM2,
C4orf46, DONSON, LHX2, BRIP1, TUBB, DEK, C1orf226, RBM28, SLC16A6, IGSF3, H3C7, TCEA3, DHTKD1, SMC3, OSBPL6, FEN1, RRP1B, PHGDH, KIF7, LRIG3, SHMT2, SART3, ESRP1, SPECC1, ABCB10,
FNIP2, CARMIL1, CD300A, PACSIN3, SPDL1, H3C13, GNA11, LRRC57, ANP32A, RMI1, ALG5, MAPKAPK5, CIP2A, SLC25A28, SHCBP1, H1-5, PNPT1, MEX3D, EPCAM, RANBP17, DCLRE1A, ZCCHC8, ETF1, SGO1, STXBP5L,
SAR1A, NCAPG2, CDCA7, TOP2A, KNTC1, KIF15, TPX2, CHAF1A, ADRM1, INPP5B, TSSK2, STUB1, SFSWAP, ASXL1, COL6A2, XRCC2, TPR, CCDC137, FANCA, NUSAP1, SFPQ, LRIF1, PATL1, TRA2B, TIPIN,
TMEM109, AURKB, DSN1, DPY19L4, LAS1L, PARD3, FZR1, NDC80, FOXK2, HCN4, BUD13, RECQL, PUF60, HJURP, EIF1AD, CKAP2L, NOP14, NRARP, BEND3, MAP3K3, RAD23A, SAPCD2, CALML4, INSR, SRGAP2,
ARRDC2, CCT5, ELAVL1, CCNE1, TICRR, UNG, HP1BP3, NCAPH, MCMBP, EIF3B, RFC2, PSMC3, ABCF1, KIF4A, LPAR2, ZNF700, RRM1, H2AC7, STC1, UBTF, FBL, NDUFA13, ING3, SON, NOP56,
SSRP1, PSIP1, KANK2, NRF1, NUP205, CASP7, C6orf47, TUFT1, SOAT2, H2AZ1, TUB, MRPL16, SLBP, TRMT6, DCK, SRSF1, PHF5A, LRPAP1, MAD2L1, PMEPA1, PLOD2, SH3D19, COX19, ICMT, ZNF232,
PRP4K, IL17RB, PAXX, GMPS, NUP188, CDC5L, SUPT16H, SMYD4, MND1, CTDSPL2, CCNA2, H2BC18, WEE1, RNASEH2A, XPO1, CNPPD1, RMI2, LONP1, UBA2, PES1, ZDHHC6, WSCD2, MTAP, NCOA3, E2F7,
MEA1, ADCK2, SLF1, H2BC21, SYNE2, LUC7L2, PRPF3, WDR46, CDC45, PRMT1, CKAP5, POLD3, KIF24, PITHD1, SMC4, RAD54L, TAF5, LRAT, MFHAS1, HR, JPH1, TSSC4, NUP210, B3GLCT, INCENP,
ZFP69, LIN54, NCAPD2, SFMBT1, DDX46, SMURF1, RIBC2, FAM111A, NUP50, ACTL6A, DAXX, TASOR2, LARP1, STK39, PYCARD, MSH6, PTDSS1, CBX1, GPRIN1, PRPF38B, SMG5, MALT1, LSM8, NCBP1, DNAJC1,
MDN1, H2BC15, GPANK1, PPWD1, KIF18B, NAA10, PPY, MRPL51, TMEM106C, H2AC21, DSEL, MRM2, TSEN54, CSTF2, ATAD5, HAT1, NEIL3, H2BC5, BCOR, DHX37, RELL1, KIF11, PLCB3, IWS1, CYP26B1,
PPM1D, STRN4, SF3B2, PARP1, SLC29A1, PHF19, DNMT1, H2BC12, NUP153, DIAPH3, PARP2, TFDP1, TRAM2, GATAD2A, GRK6, ASH1L, UPF1, CYB5R5, FOLR2, TLE1, NUP155, SPTAN1, TCF20, HIP1, INO80E,
E2F1, H2BC11, CCP110, YARS1, DCLRE1B, GLI3, HMMR, TOR3A, ESCO2, EXOSC9, NSUN5, NUP58, REXO5, KIF20A, VOPP1, ACOD1, KIF23, NCAPG, WDHD1, PYGB, GINS1, HNRNPUL1, KMT2A, H2BC14, CCAR2,
PVR, DIPK2A, ADCY8, CFAP46, CDC42EP4, GINS2, RPL36, TRAP1, RIOK1, JADE1, PAGR1, AKT1, ATP2A2, ZNF724, PRPS2, RBBP6, B4GALNT1, ZNF473, FANCB, CSTF3, ZMYND19, B4GALT5, CDT1, CENPU, BCL2L11,
CDK1, IMPA2, MRPL11, GPSM2, HMGN2, CDK2, MYO19, CAMK2N2, SHISA2, REV1, MCM5, BRCA2, PRKDC, SEPTIN3

Study: GSE143944
